AB-86-GB42_0.01uM
Homo sapiens, Harmonizome dataset NIBR DRUG-seq U2OS MoA Box Gene Expression Profiles

Dose=0.01uM, 3-(3-(2-(4-Fluorophenyl)pyridin-4-yl)imidazo[1,2-a]pyridin-7-yl)-N-methylbenzamide, ALK5 inhibitor targeting TGFBR1 (Novartis, 68487333)

Link: https://pubchem.ncbi.nlm.nih.gov/compound/68487333
Set type: drug perturbation
Association: gene-drug perturbation associations by differential expression of gene following drug perturbation
Measurement: gene expression by RNA-seq

Increased expression (4):
- NME1 (NME/NM23 nucleoside diphosphate kinase 1)
- RPL11 (ribosomal protein L11)
- RPL37 (ribosomal protein L37)
- SLC6A12 (solute carrier family 6 member 12)
